Set: BRD-A24396574_celastrol_MCF7_3_h_10_um
Species: Homo sapiens
Database: Harmonizome dataset LINCS L1000 CMAP Signatures of Differentially Expressed Genes for Small Molecules
Set type: small molecule perturbation
Association: gene-small molecule associations by differential expression of gene following small molecule perturbation
Measurement: gene expression by L1000 assay

Increased expression (39):
CPE, CD200, JMJD6, FOS, STK10, DNAJB1, GALNT3, CLEC11A, NR2F2, IER2, C7, TIMP1, DUSP2, SFRP4, PAK1, HSPA6, SERPINA1, HSPH1, CTSC, TRAC, 1060P11.3, RSRP1, CST7, EGR2, HSPA1A,
MPO, CCND2, IGFBP7, SOX9, EGR1, ADD3, JUNB, GOLGA8B, PEG3, MYLIP, EGR3, POLG2, SCGB1D2, TLR4

Decreased expression (27):
ANGPT1, CLCA4, CST1, DCK, EMP2, FHL1, FMO5, G3BP1, GDF15, GREM1, HOXA10, LOX, MDK, MME, PCP4, PRKD3, RAPGEF2, RETREG1, SDC1, SINHCAF, SPOCK1, SPP1, STOM, THBS1, TMEM158,
TOMM20, TXNIP
